Apoptosis Reduces Diploidization Haploid GSE148118 1
Mus musculus, Enrichr library RNAseq Automatic GEO Signatures Mouse

Study: GSE148118
Set type: genes differentially expressed between conditions of a GEO RNA-seq study

Up-regulated or higher (250):
Gjb3, Pmvk, Ppp2r5a, Ppa1, Rfwd3, Wipf2, Ddx24, Tgm3, Med24, Fkbp6, Ubb, Spint2, Peg10, Glul, Paip2b, Casc3, Lin28a, Tuba4a, Gpc3, Hspe1, Cdc42ep4, Plec, Dcaf8l, Ston2, Smg7,
Socs3, Sirt1, Scd1, Arc, Zmym1, Exoc3l, Oas1a, Slc9b1, Polr1b, Eif2b4, Stag3, Plaur, Cand1, L1td1, Parp12, Ly6e, Itpk1, Stard4, Alyref, Parp9, Pcyt2, Tex13b, Mov10l1, Daxx, Slco2a1,
E2f4, Hsd17b14, Ipo13, Zfp57, Khdrbs1, Midn, Kdm5d, Terf1, Mest, Mybbp1a, Nup62cl, Rigi, Dnmt3b, Als2, Hmga1b, Ruvbl1, Srrt, Il6ra, Ldlr, Nptx2, Mkrn1, N4bp3, Hcfc1, Ivns1abp, Gemin6,
Gm6641, Dynlt1b, Esrrb, Zfp280b, Slc25a10, Dnttip2, Phgdh, Ddx18, Eras, Dnmt3l, Rpl21, Arhgdia, Phf6, Fos, Tfeb, Akr1b1, Rhox13, Smarce1, Jup, Atp1a1, B4galnt4, Pdcd11, Tceal9, Glo1, Pim2,
Chd4, Oasl1, Spint1, Utf1, Dact2, Idi1, Socs2, Mrpl12, Cdyl2, H2az1, Cpsf4l, Slc13a5, Rpl26, Gm8113, Rps2, Jade2, Rbpj, Spred1, Dlgap3, Zfp36l1, Irgm1, G3bp2, Mageb4, Manba, Oas1g,
Taf7l, Bmp4, Gapdh, Hmces, Traip, Rptor, Tns3, Slc38a10, Gm14296, Slc26a2, Slc25a31, Cobl, Trim25, Slc29a1, Bex3, Tmsb4x, Rnf128, Dusp1, Trim44, Oas2, Wdr1, Hgs, Nop2, Porcn, Cpne1,
Cd84, Sqle, Rps7-ps3, Abcc4, Ncbp3, Pdzd4, Taf15, Trip10, Eif4a3, Rps18, Cd209c, Nefm, Sh2d4b, Xaf1, Snrpn, Pop1, Bex2, Setdb1, Ak4, Cdc6, Grwd1, Lck, Arf6, Mpzl2, Topors,
Etv4, Dusp6, Gnpda1, Rhox5, Fblim1, Lifr, Nploc4, Spry2, Bst2, Nfu1, Rps3a2, Heatr1, Zfp992, Or2y7, Taf7, Ifi27, Fosb, Parvb, Gm12191, Spry4, Hap1, Slc7a7, Pebp1, Cebpz, Pnp,
Ifi213, Actg1, Fkbp5, Tdh, Drosha, Trh, Hnrnpm, Rasgrp2, Ifitm3, Cmas, Slc30a2, Erf, Mon1a, Faap100, Actn4, Tatdn2, Enox1, Ier2, Fzd5, Nfe2l2, Ctnnal1, Sec24c, Mymx, Resf1, B3gnt7,
1700013H16Rik, Mtcl3, Hnrnpa3, Gpx2, Dnph1, Wdr45, Ptges, Nherf1, Gm9625, Anapc11, Epb41l4a, P4hb, Gm5641, Itga3, Bcam, Skp2, Dido1, F2rl1, Cbx7, Hsph1, Rassf4, Egr1, Gpr4, Nefl, Cyb5r1

Down-regulated or lower (250):
Abca1, Acta2, Adamts5, Adamts1, Adgra2, Adgre5, Aebp1, Ak1, Alpl, Anxa1, Anxa2, Anxa5, App, Aqp3, Arl8a, Ass1, Atf4, Axl, B2m, Baiap2l1, Bcat2, Bgn, Bmp1, Bnip3, Btg2, Calcoco2,
Cald1, Calu, Camk2b, Carhsp1, Cars1, Cav1, Cbs, Ccdc80, Ccl2, Ccl7, Ccn2, Ccn4, Ccnd2, Ccng1, Cd44, Cd47, Cd81, Cdh11, Cdkn1a, Cemip, Cep170b, Ckb, Cndp2, Col12a1, Col1a1,
Col1a2, Col3a1, Col4a1, Col4a2, Col5a1, Col5a2, Col6a1, Col8a1, Colec12, Cox6b2, Cpt1c, Crabp1, Csf1, Ctsb, Ctsd, Ctsk, Ctsl, Cxcl1, Cxcl5, Cyp1b1, Cyrib, Dcn, Ddit4, Ddr2, Dhx16,
Dppa5a, Dpysl3, Eda2r, Efhc2, Ei24, Emp1, Eng, Epas1, Epb41l3, Ephx1, Erdr1x, Ero1a, Exoc4, Fam162a, Fat1, Fbln2, Fbln5, Fbn1, Fgfr1, Fkbp10, Fkbp9, Flrt2, Fn1, Fosl2, Foxo3,
Fstl1, Fxyd6, Gas6, Gask1b, Gigyf2, Gm13230, Gm13394, Gm15772, Gm42927, Gm4735, Gm7336, Gnai2, Gnas, Gng12, Grb10, Gsn, H2-D1, Hmga1, Hmox1, Hspb8, Hspg2, Ier3, Igf2, Igfbp7, Il4ra,
Inpp5d, Ipp, Itgav, Itgb1, Itm2b, Itpripl2, Kazn, Klhl13, Lama3, Lama4, Lama5, Lamp2, Lefty1, Lefty2, Lgals1, Lgals3bp, Lima1, Lman1, Lox, Loxl1, Loxl2, Lrp1, Ltbp2, Macf1, Man2a1,
Map4k4, Mcm3ap, Mdm2, Mdm4, Mfge8, Mmp14, Mrc2, Mreg, mt-Nd5, Mtpn, Nars1, Ndrg1, Ndufs5, Niban1, Notch3, Nupr1, Otud5, P4ha1, P4ha2, Pcdhgc3, Pck2, Pcsk6, Pecam1, Phlda3, Piezo1,
Plagl1, Plin2, Plk2, Plod2, Plxna1, Pmaip1, Postn, Prnp, Prps2, Prrc2b, Prrx1, Prss23, Psat1, Psrc1, Ptgs2, Ptk7, Ptp4a3, Ptpn14, Ptx3, Rev1, Rhob, Rhpn2, Rmc1, Rnase4, Rnd3,
Rpl11, Rpl30, Rplp0, Rps13, Rps15a, Rps18-ps6, Rps2-ps13, Rps3a1, Rps7, Rusc2, Saa3, Sars1, Sash1, Sdc3, Septin8, Serpine1, Serpine2, Serpinf1, Serpinh1, Sesn2, Slc19a2, Slc1a4, Slc2a3, Slc3a2, Slc7a1,
Slit3, Sord, Sparc, Sulf2, Susd6, Sycp1, Tagln, Thbs1, Thbs2, Timp2, Tm7sf3, Tnc, Trp53, Trp53inp1, Tuba1a, Ubb-ps, Vcam1, Vcan, Vegfa, Wdr35, Wls, Wnt5a, Zmat3, Zmiz1
